# CPC005 VCAP 24H-pepstatin a-10.0

Organism: Homo sapiens
Source: Enrichr library LINCS L1000 Chem Pert
Set type: genes differentially expressed after treatment with a drug or compound
Resource: https://clue.io/

Up-regulated or higher (7):
- AKT1 (AKT serine/threonine kinase 1)
- CDKN2D (cyclin dependent kinase inhibitor 2D)
- DNPH1 (2'-deoxynucleoside 5'-phosphate N-hydrolase 1)
- DUSP7 (dual specificity phosphatase 7)
- GTF2E2 (general transcription factor IIE subunit 2)
- HLA-DRB6 (major histocompatibility complex, class II, DR beta 6 (pseudogene))
- KNOP1 (lysine rich nucleolar protein 1)

Down-regulated or lower (21):
ZNF839 DTX2 BMP15 NPM1 CEP72 NPM3 DMP1 DYRK1B LRRC14 DLEC1 ZNHIT1 ALPG PDE4DIP ZNF84 ZNRF4 NOS2 BBIP1 SMC3 ZP2 ZRSR2 PNMA2
